Organism: Homo sapiens
Source: CM4AI KOLF21J CRISPRi Gene Perturbation Atlas, Harmonizome

Up-regulated genes (179):
ADRB1, ADRB2, AGXT2, AHCTF1, AKR7A3, AMDHD1, ARHGAP32, ARHGDIB, ARL17B, ARX, ASB11, ATF7, ATP13A4, ATP2B3, B3GNT8, BSND, C10orf53, C11orf87, C21orf58, C9orf152, CAPN14, CAPSL, CBLIF, CCDC83, CD160,
CD3E, CD46, CDHR1, CFAP119, CFAP45, CHIT1, CHKB, CHRNG, CIB4, CLDN22, CLEC20A, CMTM8, CPSF4L, CST1, CSTL1, CXCL1, DCAF15, DENND2A, DHRS4L2, DHRS7C, DMP1, DMRTC2, DOK6, DRAP1, DRD4,
EBLN1, ENGASE, EOMES, EPHB3, EZHIP, F2RL2, FAM237A, FAM240C, FAM9C, FLT1, FOSB, FOXP3, GABRA6, GFPT1, GLUD2, GLYAT, GOLGA3, GPR52, GPR85, GRK2, GRSF1, H1-6, H4C1, HAS1, HEATR9,
HES7, HEY1, HLA-DQA1, HMOX1, HNF4A, HRH1, HSD17B13, HUWE1, IFITM5, IL17REL, IZUMO3, KIF4B, KLK11, LBP, LDAH, LDHAL6A, LOC124902694, LOC124906892, LRRC15, LRRC3, LRRC36, LTF, MAB21L1, MCTS1, MOCS2,
MPO, NAGK, NANOS3, NCAPD3, NECTIN4, NPPC, NTRK1, NTRK2, NUP205, NXT1, OPTC, OR10H3, OR2A25, OR2I1, OR3A3, OR51M1, OR52P1, OR56A3, OR56A4, OR8D4, OSTN, P2RX7, PCDHGA12, PDE6C, PERM1,
PGA5, PITX1, PKDREJ, PLEKHA5, PLGLB1, PNLIPRP1, PPP2R1B, PRSS38, PTGS2, PTH2, RAET1G, REELD1, RHAG, RMDN1, ROPN1B, SBSN, SCAMP1, SCN3B, SERPINA1, SH2D6, SIGIRR, SIGLEC11, SLC22A13, SLC36A3, SNAPC5,
SPACA9, SPAG6, SPATA25, SPDYC, SPMAP1, SPNS3, SPRR2B, STAB1, TDO2, TGM7, TLR7, TMC4, TMEM176A, TMEM270, TMIE, TMPRSS11D, TMSB10, TREML2, UAP1, UPK3A, VCX3A, VMO1, WDR24, WDR7, ZBP1,
ZFP42, ZNF304, ZNF492, ZNF662

Silenced gene: UBR2
